BRD-K99749624_linifanib_HA1E_24_h_1.11_um
Homo sapiens, Harmonizome dataset LINCS L1000 CMAP Signatures of Differentially Expressed Genes for Small Molecules

Set type: small molecule perturbation
Association: gene-small molecule associations by differential expression of gene following small molecule perturbation
Measurement: gene expression by L1000 assay

Increased expression (78):
- DEFB1 (defensin beta 1)
- CSRP1 (cysteine and glycine rich protein 1)
- ASNS (asparagine synthetase (glutamine-hydrolyzing))
- TNNC1 (troponin C1, slow skeletal and cardiac type)
- MAPT (microtubule associated protein tau)
- ACTA1 (actin alpha 1, skeletal muscle)
- KMO (kynurenine 3-monooxygenase)
- PDLIM5 (PDZ and LIM domain 5)
- KRT19 (keratin 19)
- OGT (O-linked N-acetylglucosamine (GlcNAc) transferase)
- CLDN8 (claudin 8)
- CDC42 (cell division cycle 42)
- CXCL10 (C-X-C motif chemokine ligand 10)
- ALOX5AP (arachidonate 5-lipoxygenase activating protein)
- FGFR2 (fibroblast growth factor receptor 2)
- ACTA2 (actin alpha 2, smooth muscle)
- PADI2 (peptidyl arginine deiminase 2)
- EFHD1 (EF-hand domain family member D1)
- PROM1 (prominin 1)
- HOPX (HOP homeobox)
- SLC6A14 (solute carrier family 6 member 14)
- HSPA2 (heat shock protein family A (Hsp70) member 2)
- ARID5B (AT-rich interaction domain 5B)
- PTGER4 (prostaglandin E receptor 4)
- CCL2 (C-C motif chemokine ligand 2)
- CXCL12 (C-X-C motif chemokine ligand 12)
- DNAJC15 (DnaJ heat shock protein family (Hsp40) member C15)
- RRAGD (Ras related GTP binding D)
- AQP1 (aquaporin 1 (Colton blood group))
- RAB25 (RAB25, member RAS oncogene family)
- GPX3 (glutathione peroxidase 3)
- UMOD (uromodulin)
- NEBL (nebulette)
- BEX1 (brain expressed X-linked 1)
- AREG (amphiregulin)
- CFLAR (CASP8 and FADD like apoptosis regulator)
- CD24 (CD24 molecule)
- IKZF1 (IKAROS family zinc finger 1)
- ICAM1 (intercellular adhesion molecule 1)
- RPP38 (ribonuclease P/MRP subunit p38)
- TRAM1 (translocation associated membrane protein 1)
- CRYAB (crystallin alpha B)
- SORL1 (sortilin related receptor 1)
- RAB11FIP1 (RAB11 family interacting protein 1)
- DKK1 (dickkopf Wnt signaling pathway inhibitor 1)
- HACD1 (3-hydroxyacyl-CoA dehydratase 1)
- PRSS8 (serine protease 8)
- LGALS3BP (galectin 3 binding protein)
- HAL (histidine ammonia-lyase)
- FXYD3 (FXYD domain containing ion transport regulator 3)
- IFI44L (interferon induced protein 44 like)
- SLC25A4 (solute carrier family 25 member 4)
- ARHGDIB (Rho GDP dissociation inhibitor beta)
- SH3BGRL (SH3 domain binding glutamate rich protein like)
- GATA3 (GATA binding protein 3)
- 1060P11.3
- TACSTD2 (tumor associated calcium signal transducer 2)
- IFI27 (interferon alpha inducible protein 27)
- EDN1 (endothelin 1)
- VTCN1 (V-set domain containing T cell activation inhibitor 1)
- EPCAM (epithelial cell adhesion molecule)
- APOD (apolipoprotein D)
- HPGD (15-hydroxyprostaglandin dehydrogenase)
- NEDD9 (neural precursor cell expressed, developmentally down-regulated 9)
- ARMCX6 (armadillo repeat containing X-linked 6)
- SLC1A4 (solute carrier family 1 member 4)
- CYB5R2 (cytochrome b5 reductase 2)
- ASPN (asporin)
- SERPINB2 (serpin family B member 2)
- CCL20 (C-C motif chemokine ligand 20)
- TNFSF10 (TNF superfamily member 10)
- EGF (epidermal growth factor)
- TPM4 (tropomyosin 4)
- ANK3 (ankyrin 3)
- ASS1 (argininosuccinate synthase 1)
- TTC39A (tetratricopeptide repeat domain 39A)
- TUFT1 (tuftelin 1)
- PIP (prolactin induced protein)

Decreased expression (27):
TIMP4 FLRT2 JUN TIPARP SLC20A1 NELL2 SCG5 EGR1 ARL4C TBX3 MMP9 ELOVL5 SLC1A1 LXN ALDH2 ADI1 AOX1 CFB F5 ABCC4 DPYD TIMP1 ALDH1A3 MAP7 ANPEP
TGFBI INSIG1
